Gene list: CPC010 VCAP 24H-1-benzylimidazole-10.0
Species: Homo sapiens
Database: Enrichr library LINCS L1000 Chem Pert
Set type: genes differentially expressed after treatment with a drug or compound
Resource: https://clue.io/

Up-regulated or higher (40):
- AAGAB (alpha and gamma adaptin binding protein)
- ADCY2 (adenylate cyclase 2)
- ADH5 (alcohol dehydrogenase 5 (class III), chi polypeptide)
- AFF1 (ALF transcription elongation factor 1)
- ALG12 (ALG12 alpha-1,6-mannosyltransferase)
- APBB2 (amyloid beta precursor protein binding family B member 2)
- CCDC15 (coiled-coil domain containing 15)
- CFH (complement factor H)
- COL19A1 (collagen type XIX alpha 1 chain)
- CORO1A (coronin 1A)
- CYP2A7 (cytochrome P450 family 2 subfamily A member 7)
- DAP (death associated protein)
- DNAJC9 (DnaJ heat shock protein family (Hsp40) member C9)
- DYRK1B (dual specificity tyrosine phosphorylation regulated kinase 1B)
- EPS15 (epidermal growth factor receptor pathway substrate 15)
- ERG (ETS transcription factor ERG)
- EXT1 (exostosin glycosyltransferase 1)
- GPR161 (G protein-coupled receptor 161)
- GRB10 (growth factor receptor bound protein 10)
- GSTZ1 (glutathione S-transferase zeta 1)
- HEXA (hexosaminidase subunit alpha)
- HLF (HLF transcription factor, PAR bZIP family member)
- HLTF (helicase like transcription factor)
- HPRT1 (hypoxanthine phosphoribosyltransferase 1)
- HSD17B6 (hydroxysteroid 17-beta dehydrogenase 6)
- ITIH4 (inter-alpha-trypsin inhibitor heavy chain 4)
- LSM14A (LSM14A mRNA processing body assembly factor)
- ME2 (malic enzyme 2)
- MTCL1 (microtubule crosslinking factor 1)
- NCK2 (NCK adaptor protein 2)
- NPRL3 (NPR3 like, GATOR1 complex subunit)
- P2RY13 (purinergic receptor P2Y13)
- PIGB (phosphatidylinositol glycan anchor biosynthesis class B)
- PLS1 (plastin 1)
- PROS1 (protein S)
- RPP38 (ribonuclease P/MRP subunit p38)
- SHTN1 (shootin 1)
- SPP1 (secreted phosphoprotein 1)
- TGFB3 (transforming growth factor beta 3)
- TRAPPC6A (trafficking protein particle complex subunit 6A)

Down-regulated or lower (49):
ABCC6, ACTB, ACTR5, AKT1, ANGPTL4, ANKRD36BP2, APMAP, ARPP19, ATP5MJ, BICD2, CCNH, CCZ1, CDC14B, CDKN2D, CES3, CIAO3, CNOT4, COA1, DEGS1, DUSP3, EPM2A, ERBB3, FERMT2, GABRG2, GRK3,
HLA-DRA, HSPA1A, IREB2, IRF1, ITSN1, LHX1, LSR, MYL9, NR4A2, OLFML2B, OXCT1, PAH, POU4F2, PSME2, PTMA, REEP5, RRP12, SMNDC1, SPTAN1, STAT5B, TBC1D1, WASF3, XPNPEP1, ZC2HC1C
